Organism: Homo sapiens
Source: Harmonizome dataset CMAP Signatures of Differentially Expressed Genes for Small Molecules
Set type: small molecule perturbation
Association: gene-small molecule associations by differential expression of gene following small molecule perturbation
Measurement: gene expression by microarray

Increased expression (100):
MARK4, PADI3, NEK1, CDKN2D, WDR19, RGL1, DYRK3, AHNAK2, ASAP3, SELENOP, CRISPLD2, ZNF324, ALDOC, STXBP1, KIAA0513, ST3GAL5, PAIP2B, TRIM2, CYP46A1, MAPRE2, GLCE, FYN, CAVIN1, OASL, GTF2B,
SH3GL3, PMP22, GSDMB, PPARD, AAMDC, HEY1, DNAJB4, SCML1, ZNF204P, PRPH, GCHFR, PLCG2, ACSBG1, RUNDC3B, TXNIP, ADD3, MMD, WIPI1, DLX2, SAT1, KIF5C, DEGS1, RPS6KA5, TUBA4A, TUFT1,
GLRX, STON1, ARMCX2, REEP1, CXADR, RTN2, NXN, NPC1, LIMA1, SLC17A7, RGS2, MAP1B, SSBP2, SERPINB9, LYST, DHRS2, ZDHHC11, MLF1, ZCCHC24, ULBP2, DNAJC12, GEM, STARD5, CYLD, SIRT4,
INSIG1, PPM1E, SERPINI1, CORO1A, DPYSL4, PCDH9, EFNA3, EFNB3, PTCH1, HSD17B11, ABCB9, MXI1, ADM, PIK3CD, TRAFD1, TMSB15A, ELOVL4, CCDC28A, CSRP2, DNAJC6, CLGN, EPOR, GRK5, FKBP1B, CEP112

Decreased expression (100):
- TRIB3 (tribbles pseudokinase 3)
- LRFN4 (leucine rich repeat and fibronectin type III domain containing 4)
- SPHK1 (sphingosine kinase 1)
- TRIM16 (tripartite motif containing 16)
- P2RY6 (pyrimidinergic receptor P2Y6)
- MEPCE (methylphosphate capping enzyme)
- UBTF (upstream binding transcription factor)
- KEAP1 (kelch like ECH associated protein 1)
- ATAD2B (ATPase family AAA domain containing 2B)
- YAP1 (Yes1 associated transcriptional regulator)
- CCND1 (cyclin D1)
- IRX5 (iroquois homeobox 5)
- HIRIP3 (HIRA interacting protein 3)
- YJU2 (YJU2 splicing factor homolog)
- EGR3 (early growth response 3)
- TSKU (tsukushi, small leucine rich proteoglycan)
- NRIP1 (nuclear receptor interacting protein 1)
- ZHX2 (zinc fingers and homeoboxes 2)
- SLC6A14 (solute carrier family 6 member 14)
- URGCP (upregulator of cell proliferation)
- MCM9 (minichromosome maintenance 9 homologous recombination repair factor)
- NPY1R (neuropeptide Y receptor Y1)
- SOX12 (SRY-box transcription factor 12)
- CASD1 (CAS1 domain sialic acid O acetyltransferase 1)
- SUZ12P1 (SUZ12 pseudogene 1)
- ZNF33B (zinc finger protein 33B)
- SEMA4C (semaphorin 4C)
- PRR15L (proline rich 15 like)
- RIPPLY3 (ripply transcriptional repressor 3)
- FJX1 (four-jointed box kinase 1)
- ADNP (activity dependent neuroprotector homeobox)
- IRS1 (insulin receptor substrate 1)
- ZNF692 (zinc finger protein 692)
- NR1H3 (nuclear receptor subfamily 1 group H member 3)
- SREK1 (splicing regulatory glutamic acid and lysine rich protein 1)
- NUAK1 (NUAK family kinase 1)
- SMG9 (SMG9 nonsense mediated mRNA decay factor)
- LMNB2 (lamin B2)
- IRX4 (iroquois homeobox 4)
- ACIN1 (apoptotic chromatin condensation inducer 1)
- CBFA2T3 (CBFA2/RUNX1 partner transcriptional co-repressor 3)
- ZNHIT2 (zinc finger HIT-type containing 2)
- POGK (pogo transposable element derived with KRAB domain)
- IFNGR2 (interferon gamma receptor 2)
- LUC7L2 (LUC7 like 2, pre-mRNA splicing factor)
- ZNF652 (zinc finger protein 652)
- FAM30A (family with sequence similarity 30 member A)
- XBP1 (X-box binding protein 1)
- ACKR3 (atypical chemokine receptor 3)
- ASPSCR1 (ASPSCR1 tether for SLC2A4, UBX domain containing)
- EXOSC10 (exosome component 10)
- DNAJC22 (DnaJ heat shock protein family (Hsp40) member C22)
- CALHM2 (calcium homeostasis modulator family member 2)
- ZNF787 (zinc finger protein 787)
- C11orf68 (chromosome 11 open reading frame 68)
- GTF2I (general transcription factor IIi)
- PCNT (pericentrin)
- ZIC1 (Zic family zinc finger 1)
- HOXC11 (homeobox C11)
- TNFRSF1A (TNF receptor superfamily member 1A)
- GATA3 (GATA binding protein 3)
- SNHG20 (small nucleolar RNA host gene 20)
- RGS19 (regulator of G protein signaling 19)
- METTL8 (methyltransferase 8, tRNA N3-cytidine)
- UBXN8 (UBX domain protein 8)
- LRP8 (LDL receptor related protein 8)
- FBRS (fibrosin)
- INHBB (inhibin subunit beta B)
- ZBED1 (zinc finger BED-type containing 1)
- AXIN1 (axin 1)
- DKK1 (dickkopf Wnt signaling pathway inhibitor 1)
- SLC25A22 (solute carrier family 25 member 22)
- MSL1 (MSL complex subunit 1)
- MYD88 (MYD88 innate immune signal transduction adaptor)
- RASGRP1 (RAS guanyl releasing protein 1)
- BRINP3 (BMP/retinoic acid inducible neural specific 3)
- TLCD3A (TLC domain containing 3A)
- MACROH2A2 (macroH2A.2 histone)
- SRSF4 (serine and arginine rich splicing factor 4)
- TMEM268 (transmembrane protein 268)
- GABPB1 (GA binding protein transcription factor subunit beta 1)
- CTCF (CCCTC-binding factor)
- NUP62 (nucleoporin 62)
- AP5S1 (adaptor related protein complex 5 subunit sigma 1)
- ZMIZ1 (zinc finger MIZ-type containing 1)
- SETD1B (SET domain containing 1B, histone lysine methyltransferase)
- CYP26A1 (cytochrome P450 family 26 subfamily A member 1)
- RCOR3 (REST corepressor 3)
- GTF2IRD1 (GTF2I repeat domain containing 1)
- TOE1 (target of EGR1, exonuclease)
- COA7 (cytochrome c oxidase assembly factor 7)
- CXCL12 (C-X-C motif chemokine ligand 12)
- COIL (coilin)
- NR1H2 (nuclear receptor subfamily 1 group H member 2)
- STC2 (stanniocalcin 2)
- TRPS1 (transcriptional repressor GATA binding 1)
- FOXA1 (forkhead box A1)
- TRIM8 (tripartite motif containing 8)
- MYC (MYC proto-oncogene, bHLH transcription factor)
- SCAF8 (SR-related CTD associated factor 8)

Gene list: trichostatin A-1672
